Genes Down-Regulated In Human HD Cingulate Cortex Vs Control PMID32070434
Mus musculus, Enrichr library HDSigDB Mouse 2021

Study: PMID:32070434
Set type: gene signatures collected for Huntington's disease research
Resource: https://www.hdinhd.org/

Genes (421):
Dclk1, Olfm3, Gpr61, Cyb5r1, Npy2r, Ostn, Nxph2, C1ql3, Slc4a10, Lnp1, Tmem196, Mchr1, Neto2, Hmgcll1, Adamts19, Ncoa7, Fer1l6, Krt13, Col13a1, Nell2, Slc7a4, Scg2, Epha5, Kcns2, Tph2,
Tceal5, Ptpn3, Dnah3, Styk1, Npbwr1, Krtap16-1, Ap1s1, Gcnt4, Slc16a14, Pcdhac2, Nomo1, Sv2b, Nell1, Brip1, Cd200r3, Tesmin, Dusp13, Lyrm9, Gabrg2, Gprin2, Tdrd5, Wdr55, Lsm11, Htr6, Fcmr,
Ffar4, Svopl, Sln, Themis, Kcnip4, Adad2, Syt10, Trip13, Clps, Vamp2, Dlk2, Luzp2, St8sia2, Krt7, Prkcg, Triml2, Krt2, Pgpep1l, Rab3b, Tubg1, Slc4a8, Htr7, Rxfp1, Clstn2, Sftpa1,
Krt33a, Grp, Dop1b, Myo3b, Klhl10, Rspo2, Ppp1r17, Noxo1, Krt86, Cntnap1, Tafa2, Astl, Fabp1, Fam234b, Mme, Tpbg, Gpr149, Kcnb2, Tnn, Cck, Rab27b, Pnoc, Lyzl4, Plppr4, Osr1,
Kcnv1, Syt4, Gng13, Slc30a3, Klk5, Chst13, Svop, Rfc3, Ube2ql1, Cntn5, Cdh8, Ankrd63, Sst, Plch1, Slc1a6, Tubb2a, Adamts3, Cckbr, Ggt7, Wnt1, Slit3, Zcchc12, Chrm4, Chrm2, Ccdc42,
Stxbp5l, Nrip3, Grm5, Prmt8, Clrn3, Kif9, Rfx8, Ccdc87, Itk, Tgm3, Thpo, Igfn1, Cacna1f, Scn7a, Rpe65, Rsph14, Calm1, Tceal3, Slc2a3, Gphn, Hipk4, Kcnk4, Kcnh7, Fam163b, Tecta,
Ovol2, Dsg2, Klhl14, Chml, Golt1a, Klhl35, Tubg2, Epcam, Htr3a, Pdk3, Calb1, Pdyn, Kcnk3, Mapk15, Tubb3, Lrtm2, Pcp4, Rtn1, Ptprq, Plg, Chgb, Cdkl4, Fam135b, Ahrr, Atp6v1c1,
Lrrc24, Col26a1, Slc17a6, Mecr, Syngr3, Gad2, Tcp11, Erc1, Bicdl2, Tubb4b, Rgs7bp, Xkr4, Cpne8, Slc60a1, Slc12a1, Trpc5, Frem3, Sidt1, Pcyox1l, Scai, Atp6ap1, Atp13a2, Mylk2, Sptssb, Zbbx,
Cldn4, Slit2, Emc7, Sstr4, Cgref1, Slc39a10, Nap1l2, Atp6v1d, Cd36, Fbxo9, Piwil1, St6galnac5, Ncald, Mylk3, Islr2, Mlip, Flt3, Krt83, Dnajb7, Fgf10, Hspb3, Syp, Ptprr, Slitrk1, Slit1,
Flywch2, Map1lc3b, Cldn16, Exoc3l4, F7, Csn1s1, Grem2, Lypd8, Slc26a4, Nwd2, Muc5ac, Nectin4, Lmo1, Agbl4, Oprm1, Ccna1, Trim6, Rfx6, Agbl1, Bdnf, Tac1, Plcxd2, Hnrnph2, Rell2, Trav6-7-dv9,
Pnma5, Smim24, Gabrq, Cacna1s, Pgam1, Barx2, Parm1, Scml4, Oxgr1, Loxhd1, Crybb1, Sowahb, Otogl, Neurod6, Mal2, Klk7, Ulbp1, Galr1, Mael, Wnt4, Adtrp, Smim17, Drd5, Entpd3, Dtl,
Ntsr1, Uts2b, Ddx24, Dach1, Gldc, Cntn6, Dnajc5g, Rab36, Tbc1d9, Stoml1, Ppm1e, Tmprss13, Etv3l, Arhgap20, Ankrd66, Tubb2b, Abcc12, Mas1, L1td1, Hpca, Tpbgl, Pklr, Slc22a17, Prss12, Lrrc49,
Ptprn, Cenpf, Uchl1, Diras2, Tnip3, Fbln7, Cdca5, Snrpn, Prokr2, Abra, Pkp3, Stx16, Dgki, Npffr2, Map10, Crym, Nudt10, Twist2, Rgs4, Sertm1, Msh5, Cacna1b, Tyrp1, Col25a1, Katnb1,
Rtl4, Dctpp1, Stac2, Kncn, Kcnk2, Stxbp1, Oxct1, Dsg3, Fstl4, Vsig1, Mad2l1bp, Aldh1a2, Fbxo40, Krt5, Gpcpd1, Pcdhgc5, Fndc9, Asb2, Adcyap1, Erc2, Nek2, Gjd2, Prrg3, Grin3a, Amigo2,
Kcp, Kcnh5, Qrfpr, Usp11, Kcnj1, Glra2, Armc2, Tll1, Ube2l3, Tm6sf1, Ppef1, Entpd4, Nxph4, Gda, Slc32a1, Oca2, Gap43, Nudt18, Nmu, Wscd2, Unc5d, Dab1, Nnat, Rps6kl1, Rit2,
C1qtnf9, Synpo2, Pcsk1, Ccr9, Crh, Fam72a, Il1rapl2, Gabra3, Atoh7, Pglyrp4, Chrnb2, Col19a1, Krt81, Dynlt3, Rtp1, Vsx2, Ppp1r2, Dync1i1, Rbp4, Pter, Kcnq5, Iqcc, Gpr52, Tmem200a, Pfkfb1,
Dnah2, Pnpla5, Galntl6, Lrrc4c, Krt1, Smyd2, Adra2a, Epha8, Npas4, Snap25, Gpr68, Cd83, Chrna9, Smim18, Nyap2, Htr2c, Kcnh1, Galnt17, Sphkap, Glra3, Ark2c
